Organism: Mus musculus
Source: Enrichr library HDSigDB Mouse 2021
Set type: gene signatures collected for Huntington's disease research
Resource: https://www.hdinhd.org/

Genes (699):
Abca2, Abcc1, Abcc4, Abhd3, Abi3bp, Ablim1, Abr, Acap3, Actn1, Actn2, Actn4, Adamtsl3, Adcy2, Adcy8, Adcy9, Adgrl1, Adipor2, Aebp1, Agap1, Agap3, Agfg2, Ago2, Agpat4, Ahdc1, Ahnak,
Ak5, Alkbh5, Anapc16, Angpt1, Ank2, Ank3, Ankrd11, Ankrd44, Anln, Ano4, Anxa11, Ap2a2, Ap3d1, Apba2, Apold1, App, Aqp1, Ar, Arhgap1, Arhgap10, Arhgap39, Arhgap42, Arhgap6, Arhgef10l, Arhgef3,
Arhgef4, Arid1a, Arid5b, Arl15, Armc3, Ascc1, Astn2, Atf3, Atoh8, Atp10b, Atp1b1, Atp1b3, Atp9a, Atrnl1, Auts2, B3galt5, B3gat2, Bace2, Bag3, Baiap2, Baiap3, Banp, Bcas1, Bcl2l1, Bcl6,
Bcr, Bid, Bmpr1a, Bnc2, Bnip3l, Boc, Brd4, C2cd2, C3, Cab39l, Cacna1d, Cacna2d3, Cald1, Camk1d, Camk2d, Cap2, Cask, Castor2, Ccdc3, Ccdc40, Ccdc62, Ccdc85a, Cct4, Cd22, Cd44,
Cdh23, Cdk18, Cdk19, Cdkl1, Cdr2, Cercam, Cers4, Cers6, Cfap44, Cfap47, Cfap54, Chmp6, Chordc1, Chst11, Chst15, Chst5, Clasrp, Clic4, Clip2, Clmn, Cmtm4, Cnn3, Cntn1, Cntn2, Cntn3,
Cntnap2, Cntnap4, Col19a1, Col27a1, Col4a2, Col4a5, Col8a1, Colec12, Cp, Cpeb1, Cpne2, Crb2, Creb5, Crebbp, Crk, Crtc1, Csf1, Csmd1, Csmd3, Csrp1, Ctbp2, Ctnna2, Ctnna3, Cuedc1, Cux1,
Cxxc5, Daam2, Dapk1, Dcakd, Dclk1, Ddr2, Deaf1, Deptor, Dgkb, Dgkd, Dhfr, Dhrs3, Dhrsx, Dip2b, Dip2c, Dixdc1, Dlgap1, Dnaja1, Dnajb1, Dnajb2, Dnajb6, Dnajc5, Dnajc6, Dner, Dnm2,
Dnm3, Dnmt3a, Dock1, Dock10, Dock3, Dock9, Dpf3, Dpp10, Dpp6, Dpyd, Dpysl2, Dpysl3, Dscaml1, Ebf4, Ece1, Edil3, Efhd1, Egf, Egfr, Egln3, Elmo1, Eln, Elovl5, Elovl7, Emp1,
Enah, Enpp2, Ensa, Epb41l1, Epha5, Erbin, Ergic1, Exph5, Eya2, Fam107b, Fam135b, Fam193a, Fam20c, Fam219a, Fancc, Fap, Fbxo2, Fbxo32, Fbxo42, Fgfr1, Fign, Fkbp5, Fmn2, Fntb, Fos,
Fosl2, Foxk1, Foxn3, Frmd4b, Frmpd3, Fry, Fryl, Fto, Fxr1, Gab1, Galnt13, Galnt15, Gbe1, Gem, Gfap, Gfpt2, Glis3, Gmpr, Gnb1, Gpc6, Gpr135, Gprc5b, Gpt2, Grik4, Grin2a,
Grip1, Grk3, Grk5, Gse1, Gtf2ird1, Gys1, Hacd2, Hdac4, Hdac5, Hdac9, Hip1, Hipk2, Hmbox1, Hmgb1, Hpcal1, Hpse2, Hs6st1, Hs6st3, Hsp90aa1, Hsp90ab1, Hspa1a, Hspa1b, Hspa4, Hspa4l, Hspb1,
Hspb8, Hsph1, Hvcn1, Ifrd1, Igf1r, Igfbp5, Igfbp7, Il1rapl1, Inf2, Ino80d, Inpp5b, Insr, Irak2, Irs2, Itga2, Itgb8, Itpk1, Itpkb, Jakmip3, Jdp2, Jun, Kank1, Kansl1, Kazn, Kcnd2,
Kcne4, Kcnh8, Kcnj3, Kcnma1, Kcnmb4, Kcnn3, Kctd13, Kdm4b, Kdm4c, Kif13a, Kif1a, Kif5c, Kif6, Kirrel3, Klf6, Klhl13, Kyat1, L3mbtl4, Lama2, Lamp2, Large1, Larp1, Ldb2, Ldlr, Leng8,
Lhfpl2, Lingo1, Lmna, Lmntd1, Lpp, Lrat, Lrp2, Lrrc1, Lrrn1, Lrsam1, Lsmem1, Ltbp1, Macrod1, Mad1l1, Maff, Maml2, Maml3, Man1c1, Man2a1, Maob, Map1a, Map1b, Map3k14, Map4k5, Map7,
Mapkapk2, Mapkbp1, Mapt, Mark4, Matn2, Mbnl2, Mbp, Mef2d, Metrn, Mfsd11, Mgat5, Mgrn1, Mib1, Mical3, Mob1b, Mob3a, Mob3b, Mob4, Mobp, Mras, Mrc2, Mrps6, mt-Atp6, mt-Co1, mt-Co2,
mt-Co3, mt-Cytb, mt-Nd1, mt-Nd2, mt-Nd3, mt-Nd4, mt-Nd4l, mt-Nd5, Mthfd1l, Mturn, Mtus1, Myh9, Myo1d, Myo1e, Myo5c, Myo9b, Myof, Myrf, Myrip, Nav2, Ncs1, Nebl, Nedd4l, Nfasc, Nfic,
Nfix, Nhs, Nlgn1, Nmt1, Nol4l, Nos1ap, Npas2, Npepps, Nr4a1, Nrg3, Nrxn3, Ntng1, Nufip2, Nupr1, Osbp2, Osbpl1a, Osbpl3, Otud7b, P2rx7, P3h2, Pacs1, Padi2, Pam, Pard3, Pcsk6,
Pde1a, Pde1c, Pde4dip, Pdk3, Pds5a, Pds5b, Pdzrn4, Peak1, Pex5l, Pfkfb3, Pfkp, Phyhd1, Pi16, Piezo2, Pip4k2a, Pirt, Pitpnm2, Pkd1, Pknox1, Pkp4, Pla2g4c, Plcb4, Plcd3, Plce1, Plcg2,
Plcl1, Plcxd3, Pld1, Plec, Plekha5, Plekhg3, Plekhh1, Plod1, Plod2, Plp1, Plxdc2, Pnpla6, Polr2f, Ppcdc, Ppfia2, Ppp1r12b, Ppp1r15a, Prdm16, Prkag2, Prkar2a, Prkca, Prkce, Prkd1, Prkx, Prpsap1,
Prr16, Prrc2c, Prrx1, Prune2, Ptges3, Ptov1, Ptprd, Ptpre, Ptprf, Ptprk, Ptprs, Pxk, Qdpr, Rab11fip3, Rabl6, Rad9a, Rai1, Ramp1, Rangap1, Rapgef1, Rapgef4, Rapgef5, Rasgef1a, Rasgef1b, Rasl12,
Rassf8, Rbpms, Rcan2, Retreg1, Rftn1, Rfx2, Rfx3, Rfx4, Rgma, Rgs6, Rgs9, Rhbdd1, Rhoq, Rhpn1, Rilpl1, Rims1, Rin2, Rnf19a, Rnf216, Rnf220, Robo2, Rpgr, Rps6ka2, Rps6ka5, Rtn1,
Rtn3, Rtn4, Runx1, Ruvbl2, Rxra, Ryr1, Samd11, Samd12, Samhd1, Sash1, Scn1a, Sdk1, Sema3d, Serinc5, Serpinh1, Serpini2, Sfmbt2, Sgk1, Sh3bgr, Sh3gl1, Sh3gl3, Sh3pxd2a, Shc2, Shroom4, Sipa1l1,
Sipa1l3, Ski, Slain1, Slc16a9, Slc20a2, Slc22a15, Slc24a2, Slc24a4, Slc25a29, Slc26a3, Slc27a1, Slc27a6, Slc30a10, Slc38a1, Slc38a2, Slc39a11, Slc39a12, Slc39a14, Slc44a1, Slc47a1, Slc5a11, Slc6a9, Slc7a1, Slc7a11, Slc7a2,
Slc7a5, Slco3a1, Smad1, Smad9, Smarca4, Smc5, Smoc1, Snca, Snd1, Sned1, Sntb1, Snx25, Snx29, Sorbs1, Sorcs3, Sort1, Spag1, Sparc, Spock1, Spock3, Spp1, Spsb1, Srcin1, Srgap1, Srgap2,
Srpx, Srrm2, Ssbp2, Ssbp3, Ssh2, St18, St3gal6, St6gal1, St6galnac3, St8sia1, Stag1, Stard13, Stard3, Stat3, Stip1, Stk32a, Stk40, Stx8, Stxbp1, Sufu, Syndig1, Synj2, Synm, Synpo2, Sytl4,
Tanc1, Tanc2, Tbc1d8, Tbcd, Tcea3, Tcf25, Tcf7l1, Tcp11l2, Tecr, Tenm4, Tesk2, Tfdp2, Tgfb2, Tgfbr3, Thrb, Tiam1, Tiam2, Timp2, Tle4, Tln2, Tmeff2, Tmem144, Tmem184b, Tmem38a, Tmtc1,
Tmtc2, Tnc, Tnr, Tnrc18, Tnrc6a, Tnrc6b, Tns1, Tnxb, Tob2, Tpm4, Tpst1, Trim56, Trpm3, Tshz2, Ttll7, Ttn, Ube2r2, Ube4b, Uhrf2, Usp32, Usp54, Ust, Vcan, Vgll4, Vopp1,
Wdfy2, Wdr45, Wdr49, Whrn, Wnk2, Wwox, Xpr1, Xylt1, Yap1, Ypel2, Ywhaq, Zbtb16, Zbtb20, Zbtb46, Zbtb7c, Zbtb8os, Zdhhc14, Zer1, Zfand3, Zfp36l1, Zfp957, Zhx2, Zmiz1, Znrf1

Gene list: Genes Up-Regulated In Astrocytes Of HD Patients Vs Control PMID32681824
Study: PMID:32681824
